Organism: Mus musculus
Source: Enrichr library SysMyo Muscle Gene Sets
Set type: genes differentially expressed in disease samples or models against controls
Resource: http://sys-myo.rhcloud.com/

Up-regulated or higher (182):
2410006H16Rik, 2610306M01Rik, Acaa2, Acaca, Agpat3, Akap8, Akr1a1, Alg14, Alg2, Arf4, Armcx2, Arpp19, Atf5, Atp1b1, Atp6v0e2, Atxn10, Banf1, Brwd1, C1s1, C8g, Calr, Canx, Ccdc122, Cdk2ap2, Cdk5rap3,
Cdr2, Cetn3, Chlsn, Cnpy3, Copb2, Coq8a, Cox18, Creb3l2, Creld2, Csad, Dad1, Dbi, Dbnl, Dcps, Ddost, Ddx19a, Derl1, Dhcr7, Dipk1b, Dipk2a, Dnajb11, Dnajb9, Dtymk, Dusp3, Eef2,
Eid1, Eif1a, Eif3f, Ephx2, Exosc5, Extl1, Fancf, Fbxl4, Fbxo9, Fkbp11, Galnt7, Gbe1, Glrx, GM15440, Gorasp2, Got1, Gstz1, H2-DMa, Hcfc2, Hk2, Hspa5, Iars1, Ift70b, Igf2, Ikbip,
Kdelr2, Kifap3, Sco1, Krtcap2, Ldhb, Lmcd1, Lsm2, Manf, Mcrip1, Mettl1, Mettl25, Mettl9, Mid1ip1, Mpp3, Mri1, Mrm1, Mthfd1, Mtpap, Myh2, Myom3, Naxe, Neil1, Nipsnap3b, Nmrk2, Nob1,
Nt5c, Ntmt2, Nudcd1, Oma1, Oxa1l, P4hb, Pgm3, Plpp5, Polr2g, Ppib, Ppm1j, Pprc1, Prkar1a, Prkra, Prmt1, Ptpn2, Pycr1, Ralb, Rasip1, Rom1, RP23-425N12.2, RP23-449F12.8, Rpl4, Rpn2, Rps24-ps3,
Rtcb, Sars1, Scnm1, Sec11a, Sec11c, Sec22b, Sec23b, Sec61a1, Serf2, Sft2d2, Sirt7, Slc19a2, Slc29a1, Slc30a5, Slc33a1, Slc35b1, Smtnl1, Snhg5, Snhg6, Snhg8, Spcs2, Spcs3, Ssr3, Ssu72, Stt3a,
Surf4, Tbrg1, Tceal8, Tcta, Thrap3, Tm6sf1, Tmed2, Tmed3, Tmed9, Tmem107, Tmem176b, Tmem184c, Tmem218, Tmem248, Tmem263, Tram1, Trit1, Trmt10a, Trmt11, Tubgcp5, Txndc5, Uba5, Ube2e2, Uqcr10, Vamp8,
Wsb1, Xpnpep3, Xpo6, Xrcc6, Zdhhc4, Zfp385b, Zfr

Gene set: MGS883 Murine age4wk TA hex 6 phosph dehydrogenase KO v WT GSE10347
Study: GSE10347
